Gene list: nalbuphine-1379
Species: Homo sapiens
Database: Harmonizome dataset CMAP Signatures of Differentially Expressed Genes for Small Molecules
Set type: small molecule perturbation
Association: gene-small molecule associations by differential expression of gene following small molecule perturbation
Measurement: gene expression by microarray

Increased expression (98):
- ACVRL1 (activin A receptor like type 1)
- ARIH2 (ariadne RBR E3 ubiquitin protein ligase 2)
- ATF5 (activating transcription factor 5)
- BCL7C (BAF chromatin remodeling complex subunit BCL7C)
- BGN (biglycan)
- BIN2 (bridging integrator 2)
- C2CD2L (C2CD2 like)
- CALM1 (calmodulin 1)
- CAPN3 (calpain 3)
- CCDC40 (coiled-coil domain 40 molecular ruler complex subunit)
- CD68 (CD68 molecule)
- CHERP (calcium homeostasis endoplasmic reticulum protein)
- CLIC4 (CLIC family member 4)
- CLPB (ClpB family mitochondrial disaggregase)
- CREB3 (cAMP responsive element binding protein 3)
- CTH (cystathionine gamma-lyase)
- CTNNBIP1 (catenin beta interacting protein 1)
- CTRL (chymotrypsin like)
- CWF19L1 (CWF19 like cell cycle control factor 1)
- DDX17 (DEAD-box helicase 17)
- DHX9 (DExH-box helicase 9)
- DLX2 (distal-less homeobox 2)
- DST (dystonin)
- DYRK3 (dual specificity tyrosine phosphorylation regulated kinase 3)
- E2F4 (E2F transcription factor 4)
- ELF2 (E74 like ETS transcription factor 2)
- ELOB (elongin B)
- ENC1 (ectodermal-neural cortex 1)
- ENOSF1 (enolase superfamily member 1)
- FAM3A (FAM3 metabolism regulating signaling molecule A)
- FASTK (Fas activated serine/threonine kinase)
- FBXO3 (F-box protein 3)
- FYB1 (FYN binding protein 1)
- GIMAP5 (GTPase, IMAP family member 5)
- GRK3 (G protein-coupled receptor kinase 3)
- GSTM4 (glutathione S-transferase mu 4)
- H4C11 (H4 clustered histone 11)
- HOXA11 (homeobox A11)
- HUS1 (HUS1 checkpoint clamp component)
- ICAM1 (intercellular adhesion molecule 1)
- IDS (iduronate 2-sulfatase)
- KCNMB2 (potassium calcium-activated channel subfamily M regulatory beta subunit 2)
- KIFAP3 (kinesin associated protein 3)
- KLF13 (KLF transcription factor 13)
- KRI1 (KRI1 homolog)
- LY6E (lymphocyte antigen 6 family member E)
- MAFF (MAF bZIP transcription factor F)
- MAPK13 (mitogen-activated protein kinase 13)
- MICALL1 (MICAL like 1)
- MPC1 (mitochondrial pyruvate carrier 1)
- MRC2 (mannose receptor C-type 2)
- MRPL33 (mitochondrial ribosomal protein L33)
- MSH3 (mutS homolog 3)
- MST1 (macrophage stimulating 1)
- NEDD8 (NEDD8 ubiquitin like modifier)
- NPFFR1 (neuropeptide FF receptor 1)
- NUDT4 (nudix hydrolase 4)
- NXPH3 (neurexophilin 3)
- P2RX5 (purinergic receptor P2X 5)
- PCSK7 (proprotein convertase subtilisin/kexin type 7)
- PGK1 (phosphoglycerate kinase 1)
- PIK3C2B (phosphatidylinositol-4-phosphate 3-kinase catalytic subunit type 2 beta)
- PIP4K2B (phosphatidylinositol-5-phosphate 4-kinase type 2 beta)
- PKD1 (polycystin 1, transient receptor potential channel interacting)
- PLCD1 (phospholipase C delta 1)
- PLIN2 (perilipin 2)
- PRKCA (protein kinase C alpha)
- PRKCE (protein kinase C epsilon)
- PRRC1 (proline rich coiled-coil 1)
- PSG4 (pregnancy specific beta-1-glycoprotein 4)
- PSG9 (pregnancy specific beta-1-glycoprotein 9)
- RAB5C (RAB5C, member RAS oncogene family)
- RANBP3 (RAN binding protein 3)
- RET (ret proto-oncogene)
- RHOD (ras homolog family member D)
- SGTA (small glutamine rich tetratricopeptide repeat co-chaperone alpha)
- SMG9 (SMG9 nonsense mediated mRNA decay factor)
- SMPD2 (sphingomyelin phosphodiesterase 2)
- SPG7 (SPG7 matrix AAA peptidase subunit, paraplegin)
- SPOP (speckle type BTB/POZ protein)
- SPPL2B (signal peptide peptidase like 2B)
- SUGP1 (SURP and G-patch domain containing 1)
- TAF12 (TATA-box binding protein associated factor 12)
- TES (testin LIM domain protein)
- TFG (trafficking from ER to golgi regulator)
- TINF2 (TERF1 interacting nuclear factor 2)
- TMT1A (thiol methyltransferase 1A)
- TNK2 (tyrosine kinase non receptor 2)
- TRIP11 (thyroid hormone receptor interactor 11)
- TUBA4B (tubulin alpha 4b)
- UGCG (UDP-glucose ceramide glucosyltransferase)
- USF2 (upstream transcription factor 2, c-fos interacting)
- USO1 (USO1 vesicle transport factor)
- WDR46 (WD repeat domain 46)
- WSB1 (WD repeat and SOCS box containing 1)
- YLPM1 (YLP motif containing 1)
- ZC3H12A (zinc finger CCCH-type containing 12A)
- ZCCHC24 (zinc finger CCHC-type containing 24)

Decreased expression (99):
- ABHD3 (abhydrolase domain containing 3, phospholipase)
- ACTR8 (actin related protein 8)
- ACVR2B (activin A receptor type 2B)
- ADAM15 (ADAM metallopeptidase domain 15)
- ADGRA3 (adhesion G protein-coupled receptor A3)
- ANXA6 (annexin A6)
- APOC4 (apolipoprotein C4)
- ARFGAP1 (ARF GTPase activating protein 1)
- ARFGAP3 (ARF GTPase activating protein 3)
- ASCC1 (activating signal cointegrator 1 complex subunit 1)
- ATG9A (autophagy related 9A)
- ATP6V1H (ATPase H+ transporting V1 subunit H)
- ATXN2 (ataxin 2)
- BPNT2 (3'(2'), 5'-bisphosphate nucleotidase 2)
- BTNL3 (butyrophilin like 3)
- CATSPERZ (catsper channel auxiliary subunit zeta)
- CD151 (CD151 molecule (Raph blood group))
- CDCA3 (cell division cycle associated 3)
- CHRNA6 (cholinergic receptor nicotinic alpha 6 subunit)
- CHRNB2 (cholinergic receptor nicotinic beta 2 subunit)
- CTAGE9 (CTAGE family member 9)
- DCUN1D2 (defective in cullin neddylation 1 domain containing 2)
- DFFB (DNA fragmentation factor subunit beta)
- DIP2A (DIP2 acetate--CoA ligase A)
- DIXDC1 (DIX domain containing 1)
- DOK2 (docking protein 2)
- DSN1 (DSN1 component of MIS12 kinetochore complex)
- DTWD1 (DTW motif tRNA-uridine aminocarboxypropyltransferase 1)
- DYNC1LI1 (dynein cytoplasmic 1 light intermediate chain 1)
- ECD (ecdysoneless cell cycle regulator)
- FAAP24 (FA core complex associated protein 24)
- FAM114A2 (family with sequence similarity 114 member A2)
- GCNT1 (glucosaminyl (N-acetyl) transferase 1)
- GPR137B (G protein-coupled receptor 137B)
- GTF2H4 (general transcription factor IIH subunit 4)
- GTPBP6 (GTP binding protein 6)
- HIF1AN (hypoxia inducible factor 1 subunit alpha inhibitor)
- HMGCS1 (3-hydroxy-3-methylglutaryl-CoA synthase 1)
- INO80D (INO80 complex subunit D)
- INPP5E (inositol polyphosphate-5-phosphatase E)
- KCNK5 (potassium two pore domain channel subfamily K member 5)
- KYAT1 (kynurenine aminotransferase 1)
- LILRA6 (leukocyte immunoglobulin like receptor A6)
- LRIG2 (leucine rich repeats and immunoglobulin like domains 2)
- MAGOHB (mago homolog B, exon junction complex subunit)
- MAPK12 (mitogen-activated protein kinase 12)
- MED17 (mediator complex subunit 17)
- MGA (MAX dimerization protein MGA)
- MPP3 (MAGUK p55 scaffold protein 3)
- MRGBP (MRG domain binding protein)
- MRPL13 (mitochondrial ribosomal protein L13)
- MUL1 (mitochondrial E3 ubiquitin protein ligase 1)
- NAP1L4 (nucleosome assembly protein 1 like 4)
- NFKBIE (NFKB inhibitor epsilon)
- NHEJ1 (non-homologous end joining factor 1)
- NRBP1 (nuclear receptor binding protein 1)
- NRGN (neurogranin)
- OGFRL1 (opioid growth factor receptor like 1)
- OVGP1 (oviductal glycoprotein 1)
- P2RX1 (purinergic receptor P2X 1)
- PADI1 (peptidyl arginine deiminase 1)
- PAK1IP1 (PAK1 interacting protein 1)
- PARP16 (poly(ADP-ribose) polymerase family member 16)
- PCDHGB5 (protocadherin gamma subfamily B, 5)
- PDPR (pyruvate dehydrogenase phosphatase regulatory subunit)
- PPWD1 (peptidylprolyl isomerase domain and WD repeat containing 1)
- PRELID3B (PRELI domain containing 3B)
- PROSER1 (proline and serine rich 1)
- PSTPIP1 (proline-serine-threonine phosphatase interacting protein 1)
- RBM47 (RNA binding motif protein 47)
- RGL2 (ral guanine nucleotide dissociation stimulator like 2)
- RHOC (ras homolog family member C)
- RNF123 (ring finger protein 123)
- RPL23AP32 (ribosomal protein L23a pseudogene 32)
- RRAGA (Ras related GTP binding A)
- SEC22A (SEC22 homolog A, vesicle trafficking protein)
- SESN1 (sestrin 1)
- SGK1 (serum/glucocorticoid regulated kinase 1)
- SIRT1 (sirtuin 1)
- SLC25A24 (solute carrier family 25 member 24)
- SLC29A2 (solute carrier family 29 member 2)
- SLC35A5 (solute carrier family 35 member A5)
- SLC50A1 (solute carrier family 50 member 1)
- SLN (sarcolipin)
- SPX (spexin hormone)
- STN1 (STN1 subunit of CST complex)
- SUZ12P1 (SUZ12 pseudogene 1)
- TAF4B (TATA-box binding protein associated factor 4b)
- TBCCD1 (TBCC domain containing 1)
- TUBA3C (tubulin alpha 3c)
- UBXN2B (UBX domain protein 2B)
- USB1 (U6 snRNA biogenesis phosphodiesterase 1)
- WDR19 (WD repeat domain 19)
- XDH (xanthine dehydrogenase)
- YEATS4 (YEATS domain containing 4)
- YY2 (YY2 transcription factor)
- ZBTB48 (zinc finger and BTB domain containing 48)
- ZNF263 (zinc finger protein 263)
- ZNF529 (zinc finger protein 529)
